# RPL31

Organism: Homo sapiens
Source: Harmonizome dataset CM4AI KOLF21J CRISPRi Gene Perturbation Atlas
Set type: gene perturbation
Association: gene-gene perturbation associations by differential expression of gene A following perturbation of gene B
Measurement: gene expression by RNA-seq

ribosomal protein L31. Ribosomes, the organelles that catalyze protein synthesis, consist of a small 40S subunit and a large 60S subunit. Together these subunits are composed of 4 RNA species and approximately 80 structurally distinct proteins. This gene encodes a ribosomal protein that is a component of the 60S subunit. The protein belongs to the L31E family of ribosomal proteins. It is located in the cytoplasm. Higher levels of expression of this gene in familial adenomatous polyps compared to matched normal tissues have been observed. As is typical for genes encoding ribosomal proteins, there are multiple processed pseudogenes of this gene dispersed through the genome. Alternatively spliced transcript variants encoding distinct isoforms have been found for this gene. [provided by RefSeq, Jul 2008] (NCBI Entrez Gene Database, 6160)

Increased expression (582):
JPH1 ABHD6 AGRN TSSC4 NUDT9 SLFN12 SLC38A6 ADM GPR107 TIGD4 ZNF37A PFAS GPX7 ZSCAN32 HSPA13 MISO1 METTL22 RIC8A TMEM9 ZC3H6 VTI1B SGPL1 KNSTRN NAPRT PSME2
PSME3 PABPC5 ASL PDGFA SCP2 PER2 RNF157 PIGT SLC5A6 CSF2RA SLC12A8 HOMER3 NR3C1 EMC8 HERPUD1 TRIM11 ZFP30 SLC71A2 TMEM150C AREL1 HVCN1 EEF1AKMT1 PALS2 MTERF3 TTL
FBXO8 PLXNB2 FLYWCH1 RCBTB1 ARSD PCYOX1 PRMT8 TRAM2 AKIP1 PRMT6 ZNF230 DHX58 ERV3-1 SNAP29 SLC15A3 ECSCR TIRAP PDLIM3 ACVR1B APLF ATP8A1 PACS1 CPNE2 EPHX3 ZNF664
MED14 ZNF711 NUDT8 PML LIN37 THAP6 WTIP CRBN STRIP2 RNASEL ZNF264 FTSJ3 INTS7 TPP1 SPTB IKZF2 ZNF439 PIPOX TUBG1 CHD1L BMP4 RASSF3 LMBRD2 CLN6 UPP2
ZNF566 FGF9 SDC1 NUMA1 DGKA ZNF169 EMC9 PLA2G10 SLC38A4 TEN1 NR4A1 ANKRD40 SH3GL2 CMTR2 CDK17 CTDP1 MFSD6 ZNF557 ZNF554 B3GALT6 SENP3 SPAG5 RGL1 RGL2 ALDH16A1
LIPT2 HENMT1 DTX3L INIP TNS1 DDX28 GNAZ SLC43A2 MSI1 NPIPA2 TUSC2 ZNF699 ZNF696 NUDT12 PCGF5 ATP8B2 VPS26A CIT RBM7 MMD2 ESCO2 UFL1 SEMA4G MGAT4A ADGRG6
CLDN12 ETAA1 PARVA TPRA1 KIF13B PDE4B BTBD9 DPP4 HUS1 NOMO2 AP5M1 AIM2 TEX264 CSK THBS1 EEF2KMT BDKRB1 GCK ASRGL1 ACSL5 GTF2B MUSTN1 ETFRF1 RETREG3 CARMIL2
TOGARAM2 SLX9 ZFTRAF1 SHISAL2B PABIR3 UQCC5 RTL10 VMA22 SPMIP5 HACL2 KRABD3 LOC124904942 CFAP300 DNAI4 PIERCE1 RMC1 CIAO3 ODAD1 GON7 TENT5A SGO2 SEPTIN5 NOCT EPOP LHFPL6
EOLA2 GATD3 TZMP1 AKR1C3 MIER3 CD4 AACS GOLGA2 TMPRSS11E KDM3A CES2 ZNF845 FRAS1 ATP13A2 FEZ1 RAB4B ARHGEF40 SOX3 MLLT11 MOV10 ADCK5 DNER PEMT AP5S1 E4F1
PGBD1 FGD5 RNF215 MED29 VCPKMT P3H1 MIER2 TOLLIP CAPN12 MTMR1 MUL1 ZNF577 LCTL MC1R SLC9A8 PLCB3 MOB3A COG2 CREB3L4 CCDC124 ID1 ING2 RBMX2 ARHGAP1 SLC25A15
DDX19B TRIM65 CRLF1 POLR2J3 CCNG2 TAF6L LRP12 ZSWIM4 PIK3C3 PRRG3 GAS7 RBM42 FCHO1 PRKD1 ZNF549 RABIF TIGD6 MRPS18B ZNF787 MTRF1 CNKSR3 CXCR4 PXMP2 PXMP4 NUDT16
WDR44 ENOX2 ZSCAN12 CLDND2 PREB ENTPD5 HTR1A TMED5 AAR2 HIPK2 BUD13 FOXJ2 SCRN2 TMEM201 TMEM208 KLHL9 TCTN3 ZNF135 KCNK5 GNA11 ACOX3 GAL3ST3 TMCC3 FBXO36 LGALS3BP
HYLS1 NEK2 EID2B TRMT2B ARHGAP24 ARHGAP26 PSD ZNRF2 SPIRE2 POLD4 CEBPB MAP3K12 UBAP1L NOL4L ZNF701 SMAD7 AMMECR1L CLIC6 NSUN5 DCAF12L1 TMEM130 NR1D2 EAF2 MMAA PAQR9
DHRS13 GPHRB WDR19 FAM204A PLOD3 KCTD17 ANAPC4 CHPF PFN4 SUPV3L1 ZNF416 RIPK2 OGFR KDM1B GGA3 TAP1 LRIF1 IFT88 ACSS1 PPP1R26 PCSK7 MEIS3 BHMT CYFIP2 TRIM2
TRIM6 SCN9A PTPN21 SPRED3 DYNLL1 COL6A2 RMDN2 ZNF85 ALKBH1 PVR THAP1 MROH7 MUC12 ITGA9 NRDE2 PLCL2 NLE1 COL27A1 GTF2H2 NID1 TRABD2A CTSB PDP2 RNF208 SCUBE3
HACE1 RBM27 RBM22 SFR1 LAD1 SDHB TLCD1 DDX55 SLC35E4 EPPK1 GTPBP10 ZNF391 STARD13 GSTO1 STOX2 PHYHD1 WDR24 CD109 TIMP2 SLC25A26 PEX11A SNX12 LOC730098 CYP20A1 RPRD1B
ZNF69 GRWD1 ZNF318 ZNF317 ACAN OSTF1 ARRB1 AGBL2 THEM5 DNAJB9 TJAP1 PGM2 C17orf100 ANGPTL1 MTRR PLEKHH2 BCAS2 ERAP1 MTG2 PDCD7 ZKSCAN5 ADAMTS14 LMF2 EYA1 MAFK
DOHH ZNF470 GPRC5B TRAF1 POLR1E TMEM222 C11orf65 OSBPL11 TLN2 UGT3A2 RPIA ZNF670 ARHGEF9 ZNF619 CDC50B FILIP1 ORMDL2 ATXN1L TBCC CCNY CEP170 XRCC5 MRPL12 ARID4B GHITM
TOP1MT FTL PCSK5 SRSF2 COPS4 CYRIA CFAP69 SPOUT1 MDFI FTCDNL1 XPNPEP3 MANF SLC35B1 RMND5A MAPKAPK5 PRKRIP1 C21orf91 TTC33 KNTC1 PRDM14 JADE2 SIMC1 DIPK1A LMCD1 HIRA
DPY19L4 GORASP1 NOM1 XRCC3 DDX56 CIBAR1 TENT5B ZNF664-RFLNA SLC38A10 BRAP ABCC10 LOXL1 KCTD14 PNO1 NEIL3 UNC93B1 WIPI1 ARMC6 KLHL8 VAMP7 DLL3 ZNF587 SLC7A7 IPO4 GMEB2
E2F5 UBE2Z LHFPL1 MMP9 MRTO4 PTTG1IP PDGFRL SETMAR PPP1R1A ALAS1 WDTC1 TRIQK PDCL3 KREMEN2 ALPK3 TMF1 DUSP15 GSKIP ATP11B TBK1 MLLT6 UAP1 DCAF4 RNF121 CIC
GAS6 TMEM11 ZNF570 HPRT1 NMD3 HMGCS1 POGLUT1 ZBED11 XIAP DCUN1D5 CAPRIN1 ASPM CNIH4 BOD1L1 TRMT11 TAF10 VIM GALNT7 EIF2S2 CENPT GALE CUX2 ZNF143 CIRSR G6PD
GGA1 C15orf40 TOPBP1 PLD2 IGSF9B CRK SYNJ2BP CAVIN3 LTO1 MBNL3 SRSF3 DSG2 COMMD7 GPC1 TBCEL LFNG RBBP8 GLRX FPGS MKS1 SH2D4A CLMP TYW3 VPS16 PER1
RNF141 CATSPER2 RGN WASHC4 THOC2 SELENOI SGMS1

Decreased expression (195):
ORC6, FLNB, NVL, RAPGEF5, TTC19, PDS5B, PRCP, C9orf78, RXYLT1, DIDO1, DGCR2, AHCY, HEXB, DNASE1, SREBF1, HEPH, RPS6KA3, RALGAPA2, FBXO7, STK4, HLA-DMA, TIMM9, CIB1, AGBL3, SCLT1,
ALG11, UVRAG, GALNT8, PPP4R1, ZC4H2, KDM5C, KIAA1191, MDM4, NUDT4, AP1M2, SMARCAL1, LAMA5, PRPF40B, STX17, ZNF227, RAD17, HPS3, UTP4, ERBIN, FAM234B, DIPK1B, MARCHF6, MBIP, ARL8B, TOX4,
LRRC8B, RAB11FIP4, ARID3B, DNAJC5, CDC16, TMEM91, ARK2C, PHLPP2, BRSK2, GPR137, ATF7IP, TENT4A, ZNF623, ANKS1B, CPQ, ADAM17, GNE, POLN, SIAH1, TSPAN13, OBSCN, ZNF334, ABCB7, DCTN4, NEK4,
EDNRB, NPAT, ZNRF1, WDFY3, LPCAT1, LTN1, INCENP, APOLTP, OPA3, TWF2, PGS1, SAAL1, GPC2, BEX1, PTPRS, ADAMTS16, GABBR1, SH3GLB1, PHACTR1, HTR7, JAZF1, ERICH2, HADHB, TRA2B, PACSIN2,
TCEAL9, RBIS, UBAP1, UBN1, NUDT3, WTAP, C22orf39, NDUFV1, PPM1A, EIPR1, H2AC6, SEC23A, PPP1R21, ZC3HAV1, FERMT2, IFI30, C8orf33, RAB3C, CYP51A1, ST7L, MBNL1, ALKBH7, MRPL45, GLCE, GNA13,
SLC39A8, PTK7, MRPS27, ATP1A2, MFAP2, ETV4, ME2, FANCD2, MPZL1, QSOX1, ZNF66, COMMD4, BAZ2A, TMEM108, CNIH1, VPS13C, PELI1, PARP14, ETNK1, PARP8, UBP1, TXNDC5, MYEF2, FRMD4A, KHDRBS2,
MLF1, BNIP3, IMMT, CBR1, CENPW, SREBF2, ROBO1, TM9SF3, PUM3, ZDHHC14, CCNK, IDH1, AP3S1, NFIA, PRXL2A, SLC25A23, HDDC3, COBL, GTF2F2, PHTF2, FTO, NQO1, BCR, ATRNL1, PTBP1,
VOPP1, PAFAH1B1, ADAM23, GPS2, HILPDA, WSB2, PRPF8, SWAP70, SP4, ZCCHC14, EXD3, DHRSX, ZFP82, GBE1, MPHOSPH10, GOLM2, UBE2W, FNIP1, PPP6C, PSMA5
